Organism: Homo sapiens
Source: Harmonizome dataset Tahoe Therapeutics Tahoe 100M Perturbation Atlas
Set type: drug perturbation
Association: gene-drug perturbation associations by differential expression of gene following drug perturbation
Measurement: gene expression by RNA-seq

Increased expression (100):
GAPDH, RPS6, FTL, VIM, MT2A, RPS3, EEF2, HSP90AA1, PLOD2, TXNRD1, JMJD1C, TMSB10, RPL23, HSP90AB1, RPL26, ASAP1, EIF1, PABPC1, RPL12, RPS19, PTK2, AHNAK, RPS12, ABL2, ACTG1,
RPL7, RPLP2, CD44, RPL8, ENO1, TRIO, TPT1, SON, RPS4X, RACK1, WDR43, NAP1L1, RPL32, AKAP12, YBX3, PKM, RPL36, NPM1, POTEF, RPL37A, RPS23, RPS17, RUNX1, RPL18, YBX1,
PRRC2C, RPL11, TXNIP, MED13L, EIF4A1, RPL5, RBM25, RPL19, LOC112694756, ASPH, NAV3, RPS8, RPL35, ALCAM, NACA, FTH1, SRRM2, LDHA, USP34, EIF5B, RPLP0, RPS13, GPHN, EFNA5, SLC38A2,
HNRNPA1, RPL30, MAP4K4, EIF3A, XRCC5, DNAJC5, RAD21, NOP58, TPI1, EIF4B, RB1CC1, RPLP1, PRKDC, TAF1D, RSL1D1, MATR3, NFAT5, CHD7, KDM3A, RASAL2, KCNQ5, NIPBL, TMEM87A, TCF12, RPS27A

Decreased expression (100):
HSP90B1, SLC8A1, TNFAIP3, EGR1, ADAMTS6, KIAA1217, PBX3, HSPA5, PHACTR1, KLF10, CDH13, SPAG9, ERO1A, NUP58, ENKUR, RBMS3, SAMD3, MMP12, MCTP1, CALD1, CD109, UBR5, TMEM263, DIAPH3, CFAP251,
NABP1, FOSL1, SAMD4A, YES1, SIPA1L3, MALT1, NFKBIZ, WSB1, FN1, NAV1, ABL1, PITPNC1, KCNMA1, HILPDA, SOX5, AEBP2, RAD51B, HNRNPA2B1, PDIA3, GLS2, EXT1, MIDEAS, BHLHE40, PAPPA, CFAP20DC,
RAB1A, AGAP1, IMMP2L, STARD4, BIRC2, P4HA1, TNFRSF10B, KDM4C, ACBD3, RFX8, ASCC3, TENM2, CMIP, GFPT1, EGFR, VEPH1, CASC3, LRRC23, ZFC3H1, PTPRD, MCL1, SEC31A, NBEAL1, C2CD2, APBB2,
MAGI2, EXOC4, BIRC3, EGLN1, GOLT1B, TRA2A, CTNNB1, MOK, MAML3, SCD, FAM168A, ANTXR2, ZNF804A, DTNA, SRP54, CD226, PRELID2, IL1A, PREPL, ADAM9, TFG, DMTF1, EIF4A2, INSIG2, C6orf62

Set: TAK-901_LOX-IMVI
TAK-901 perturbation in LOX-IMVI cell line (Tahoe Therapeutics)
